# CRCGN012_HEPG2_24H:M15

Organism: Homo sapiens
Source: Harmonizome dataset Carcinogenome Chemical Perturbation Carcinogenicity Signatures
Set type: small molecule perturbation
Association: gene-small molecule perturbation associations by differential expression of gene following small molecule perturbation
Measurement: gene expression by L1000 assay

2,2',5,5'-tetrachlorobenzidine 10.0 um perturbation at 24 h in HEPG2 (Carcinogenome)

Increased expression (104):
TIMP2, MVP, ACOT9, FOSL1, GRB10, CNPY3, KIFBP, DSG2, PLS1, SQOR, ZW10, CXCR4, LCN2, TOMM34, LRP10, CAB39, MPC2, UBE2L6, MLLT11, INPP1, CCDC92, NUDT9, TUBB6, SYNE2, GPER1,
SOCS2, STX1A, PSMD2, PNKP, NR3C1, ZNF586, H2BC12, ATP11B, PMAIP1, NPDC1, RALB, VAT1, S100A4, STIMATE, IL4R, POLD4, FASTKD5, H2BC21, EPHB2, PRKCQ, CEBPD, RELB, ABL1, EDN1, DNAJB2,
COG7, CFLAR, SFTPB, IER3, HSPA1A, CDPF1, ANO1, GNAI1, SQSTM1, TEX10, MICALL1, CLTB, SLC35F2, XPNPEP1, MAPKAPK5, BACE2, PRR15L, SMIM40, OSBPL3, LAMC2, MYLK, LOC122526780, RPP38, DYNLT3, CCDC85B,
CEMIP2, BYSL, GADD45A, TXNRD1, SOX4, KLHL21, LSR, BAMBI, KDR, SLC75A1, HTRA1, CBR3, GPN2, AXL, TRAK2, PLEK2, EIF2B2, CDC45, DYSF, H2BC9, TIPARP, NUP93, JOSD1, MTMR6, ITGA2,
ANXA3, VGLL4, CTSL, AOC1

Decreased expression (103):
- ISOC1 (isochorismatase domain containing 1)
- CEBPA (CCAAT enhancer binding protein alpha)
- KDM3A (lysine demethylase 3A)
- IARS2 (isoleucyl-tRNA synthetase 2, mitochondrial)
- ABCB6 (ATP binding cassette subfamily B member 6 (LAN blood group))
- B4GAT1 (beta-1,4-glucuronyltransferase 1)
- PGM1 (phosphoglucomutase 1)
- SLC5A6 (solute carrier family 5 member 6)
- PECR (peroxisomal trans-2-enoyl-CoA reductase)
- UGDH (UDP-glucose 6-dehydrogenase)
- PLEKHJ1 (pleckstrin homology domain containing J1)
- HMGCS1 (3-hydroxy-3-methylglutaryl-CoA synthase 1)
- TOP2A (DNA topoisomerase II alpha)
- HMGA2 (high mobility group AT-hook 2)
- RPS4Y1 (ribosomal protein S4 Y-linked 1)
- KLHDC2 (kelch domain containing 2)
- HSD17B11 (hydroxysteroid 17-beta dehydrogenase 11)
- PCK2 (phosphoenolpyruvate carboxykinase 2, mitochondrial)
- MELK (maternal embryonic leucine zipper kinase)
- ZMIZ1 (zinc finger MIZ-type containing 1)
- GTPBP8 (GTP binding protein 8)
- ICAM3 (intercellular adhesion molecule 3)
- CDK1 (cyclin dependent kinase 1)
- PSMG1 (proteasome assembly chaperone 1)
- HMOX1 (heme oxygenase 1)
- THAP11 (THAP domain containing 11)
- CD320 (CD320 molecule)
- AURKB (aurora kinase B)
- CHEK2 (checkpoint kinase 2)
- FGFR4 (fibroblast growth factor receptor 4)
- USP6NL (USP6 N-terminal like)
- HADH (hydroxyacyl-CoA dehydrogenase)
- TMED10 (transmembrane p24 trafficking protein 10)
- NFKBIA (NFKB inhibitor alpha)
- ITFG1 (integrin alpha FG-GAP repeat containing 1)
- CCNB2 (cyclin B2)
- STAT1 (signal transducer and activator of transcription 1)
- ST6GALNAC2 (ST6 N-acetylgalactosaminide alpha-2,6-sialyltransferase 2)
- COPS7A (COP9 signalosome subunit 7A)
- TCTN1 (tectonic family member 1)
- PCCB (propionyl-CoA carboxylase subunit beta)
- BNIP3 (BCL2 interacting protein 3)
- PPP2R3C (protein phosphatase 2 regulatory subunit B''gamma)
- AKR7A2 (aldo-keto reductase family 7 member A2)
- REEP5 (receptor accessory protein 5)
- UBE2C (ubiquitin conjugating enzyme E2 C)
- ALG6 (ALG6 alpha-1,3-glucosyltransferase)
- CCS (copper chaperone for superoxide dismutase)
- AGMAT (agmatinase (putative))
- USP1 (ubiquitin specific peptidase 1)
- SERPINA6 (serpin family A member 6)
- SLC2A6 (solute carrier family 2 member 6)
- HERPUD1 (homocysteine inducible ER protein with ubiquitin like domain 1)
- INTS3 (integrator complex subunit 3)
- EGF (epidermal growth factor)
- APOM (apolipoprotein M)
- TLE1 (TLE family member 1, transcriptional corepressor)
- C2CD5 (C2 calcium dependent domain containing 5)
- MAT1A (methionine adenosyltransferase 1A)
- TBC1D10C (TBC1 domain family member 10C)
- BRIX1 (biogenesis of ribosomes BRX1)
- CDC25B (cell division cycle 25B)
- NIPSNAP1 (nipsnap homolog 1)
- G3BP1 (G3BP stress granule assembly factor 1)
- ALDOC (aldolase, fructose-bisphosphate C)
- SLC37A4 (solute carrier family 37 member 4)
- TMEM135 (transmembrane protein 135)
- SUV39H1 (SUV39H1 histone lysine methyltransferase)
- MTHFD2 (methylenetetrahydrofolate dehydrogenase (NADP+ dependent) 2, methenyltetrahydrofolate cyclohydrolase)
- ETFB (electron transfer flavoprotein subunit beta)
- SERPINC1 (serpin family C member 1)
- PHGDH (phosphoglycerate dehydrogenase)
- GLDC (glycine decarboxylase)
- KDELR2 (KDEL endoplasmic reticulum protein retention receptor 2)
- NUCB2 (nucleobindin 2)
- COG2 (component of oligomeric golgi complex 2)
- CDK6 (cyclin dependent kinase 6)
- MBL2 (mannose binding lectin 2)
- WASHC4 (WASH complex subunit 4)
- CCNA2 (cyclin A2)
- CLTC (clathrin heavy chain)
- BCAS3 (BCAS3 microtubule associated cell migration factor)
- TMEM267 (transmembrane protein 267)
- CRTAP (cartilage associated protein)
- GALK1 (galactokinase 1)
- SULT2A1 (sulfotransferase family 2A member 1)
- DCP2 (decapping mRNA 2)
- AMBP (alpha-1-microglobulin/bikunin precursor)
- ASGR1 (asialoglycoprotein receptor 1)
- EAPP (E2F associated phosphoprotein)
- POLE2 (DNA polymerase epsilon 2, accessory subunit)
- MBNL3 (muscleblind like splicing regulator 3)
- DHRS7 (dehydrogenase/reductase 7)
- HMGCR (3-hydroxy-3-methylglutaryl-CoA reductase)
- SERPIND1 (serpin family D member 1)
- TOMM70 (translocase of outer mitochondrial membrane 70)
- YKT6 (YKT6 vesicular SNARE protein)
- KHK (ketohexokinase)
- FBXO5 (F-box protein 5)
- ACOT2 (acyl-CoA thioesterase 2)
- ANKRD10 (ankyrin repeat domain 10)
- SCAND1 (SCAN domain containing 1)
- ACBD4 (acyl-CoA binding domain containing 4)
